Organism: Homo sapiens
Source: Harmonizome dataset Tahoe Therapeutics Tahoe 100M Perturbation Atlas
Set type: drug perturbation
Association: gene-drug perturbation associations by differential expression of gene following drug perturbation
Measurement: gene expression by RNA-seq

Increased expression (100):
- HSP90B1 (heat shock protein 90 beta family member 1)
- HSPA5 (heat shock protein family A (Hsp70) member 5)
- HSP90AB1 (heat shock protein 90 alpha family class B member 1)
- CALR (calreticulin)
- B2M (beta-2-microglobulin)
- MT2A (metallothionein 2A)
- MYH9 (myosin heavy chain 9)
- UBC (ubiquitin C)
- FTL (ferritin light chain)
- SDC4 (syndecan 4)
- ZC3HAV1 (zinc finger CCCH-type containing, antiviral 1)
- SPARC (secreted protein acidic and cysteine rich)
- GAPDH (glyceraldehyde-3-phosphate dehydrogenase)
- HSP90AA1 (heat shock protein 90 alpha family class A member 1)
- VEGFA (vascular endothelial growth factor A)
- LDHA (lactate dehydrogenase A)
- KYNU (kynureninase)
- CD44 (CD44 molecule (IN blood group))
- P4HA1 (prolyl 4-hydroxylase subunit alpha 1)
- PKM (pyruvate kinase M1/2)
- APLP2 (amyloid beta precursor like protein 2)
- PTMA (prothymosin alpha)
- RAB1A (RAB1A, member RAS oncogene family)
- PDIA6 (protein disulfide isomerase family A member 6)
- PABPC1 (poly(A) binding protein cytoplasmic 1)
- ABL2 (ABL proto-oncogene 2, non-receptor tyrosine kinase)
- ARRDC3 (arrestin domain containing 3)
- ZSWIM6 (zinc finger SWIM-type containing 6)
- PPP1R15A (protein phosphatase 1 regulatory subunit 15A)
- NPM1 (nucleophosmin 1)
- SOD2 (superoxide dismutase 2)
- KMT2E (lysine methyltransferase 2E (inactive))
- CANX (calnexin)
- PDIA4 (protein disulfide isomerase family A member 4)
- SHB (SH2 domain containing adaptor protein B)
- SMAD3 (SMAD family member 3)
- H3-3B (H3.3 histone B)
- ENO1 (enolase 1)
- CSDE1 (cold shock domain containing E1)
- CALD1 (caldesmon 1)
- PTN (pleiotrophin)
- RPS12 (ribosomal protein S12)
- KTN1 (kinectin 1)
- FTH1 (ferritin heavy chain 1)
- EEF1A1 (eukaryotic translation elongation factor 1 alpha 1)
- YWHAE (tyrosine 3-monooxygenase/tryptophan 5-monooxygenase activation protein epsilon)
- HYCC1 (hyccin PI4KA lipid kinase complex subunit 1)
- NEDD4L (NEDD4 like E3 ubiquitin protein ligase)
- HIF1A (hypoxia inducible factor 1 subunit alpha)
- FNDC3B (fibronectin type III domain containing 3B)
- RPN2 (ribophorin II)
- UGCG (UDP-glucose ceramide glucosyltransferase)
- MAP4K4 (mitogen-activated protein kinase kinase kinase kinase 4)
- TPM3 (tropomyosin 3)
- RAPGEF6 (Rap guanine nucleotide exchange factor 6)
- MTPN (myotrophin)
- RPL32 (ribosomal protein L32)
- RND3 (Rho family GTPase 3)
- ADM (adrenomedullin)
- FOXJ3 (forkhead box J3)
- GBE1 (1,4-alpha-glucan branching enzyme 1)
- RPL23 (ribosomal protein L23)
- RAP1B (RAP1B, member of RAS oncogene family)
- NF1 (neurofibromin 1)
- NFKBIA (NFKB inhibitor alpha)
- SKAP2 (src kinase associated phosphoprotein 2)
- RPL3 (ribosomal protein L3)
- SET (SET nuclear proto-oncogene)
- DSCAM (DS cell adhesion molecule)
- PLOD2 (procollagen-lysine,2-oxoglutarate 5-dioxygenase 2)
- CD99 (CD99 molecule (Xg blood group))
- ANXA1 (annexin A1)
- EPAS1 (endothelial PAS domain protein 1)
- MSN (moesin)
- CSNK1A1 (casein kinase 1 alpha 1)
- ANXA5 (annexin A5)
- RACK1 (receptor for activated C kinase 1)
- MSANTD3 (Myb/SANT DNA binding domain containing 3)
- OSBPL8 (oxysterol binding protein like 8)
- ATP1A4 (ATPase Na+/K+ transporting subunit alpha 4)
- ARHGEF12 (Rho guanine nucleotide exchange factor 12)
- FUS (FUS DNA/RNA binding protein)
- IFI44 (interferon induced protein 44)
- LUC7L3 (LUC7 like 3 pre-mRNA splicing factor)
- MKNK2 (MAPK interacting serine/threonine kinase 2)
- RPS3 (ribosomal protein S3)
- UBR4 (ubiquitin protein ligase E3 component n-recognin 4)
- RPS27A (ribosomal protein S27a)
- YWHAG (tyrosine 3-monooxygenase/tryptophan 5-monooxygenase activation protein gamma)
- SEPTIN7 (septin 7)
- EIF5B (eukaryotic translation initiation factor 5B)
- RPS17 (ribosomal protein S17)
- RPL9 (ribosomal protein L9)
- EEF2 (eukaryotic translation elongation factor 2)
- IQGAP1 (IQ motif containing GTPase activating protein 1)
- STAT3 (signal transducer and activator of transcription 3)
- SEC22A (SEC22 homolog A, vesicle trafficking protein)
- ZNF638 (zinc finger protein 638)
- VPS72 (vacuolar protein sorting 72 homolog)
- ANKRD12 (ankyrin repeat domain 12)

Decreased expression (100):
FN1 IGFBP3 F3 CDH13 TIMP3 HLA-B LOX TMSB10 ERRFI1 AHNAK VIM COL6A3 HMGA2 COL6A2 SERPINE2 COL6A1 PSD3 TGFBI SEMA5A HIPK2 RAI14 COL5A1 LOXL2 HLA-C TMEM158
PRSS23 PRELID2 TPM4 AGAP1 GNB1 FBXO11 ITGA2 TNS3 NRXN3 TFPI LIMS1 PTPN12 MICAL3 RAD51B KMT2C SMURF1 ITPR1 COL1A2 TAS2R14 ZMYND8 P4HA2 HDLBP EFNA5 PTTG1IP CA12
ITGA5 COL4A2 KAZN TMEM165 SEC24D GRB10 MAP4 APBB2 PYGL S100A6 CDK13 LRRFIP1 PLOD1 ERC2 MMP14 OSMR GPR173 CLIP2 CXCL8 RBMS1 COL7A1 ITGA3 NSD3 TOP2A CHD9
SLC5A3 ROS1 TPM1 NUMB CA9 PRKN ATRX CLMP TMEM45A SEMA3A DNAH11 ARL6IP1 APOLD1 SMYD3 HM13 LPP GPX8 ITGB3BP SPDYA SLC25A37 AKAP12 ALK SPTBN1 PTPRF AFF3

Gene set: Brivudine_SW 1088
Brivudine perturbation in SW 1088 cell line (Tahoe Therapeutics)
